# MGS742 Murine age12wk heart AJ Dysferlinopathy v C57BL6J GSE10744

Organism: Mus musculus
Source: Enrichr library SysMyo Muscle Gene Sets
Set type: genes differentially expressed in disease samples or models against controls
Resource: http://sys-myo.rhcloud.com/

Down-regulated or lower (137):
- 5730409E04Rik (RIKEN cDNA 5730409E04Rik gene)
- Me1 (malic enzyme 1, NADP(+)-dependent, cytosolic)
- Cdr2 (cerebellar degeneration-related 2)
- Art4 (ADP-ribosyltransferase 4)
- Bpgm (2,3-bisphosphoglycerate mutase)
- H2-Aa (histocompatibility 2, class II antigen A, alpha)
- Emilin2 (elastin microfibril interfacer 2)
- Tbcb (tubulin folding cofactor B)
- Zfp871 (zinc finger protein 871)
- Rnaseh2c (ribonuclease H2, subunit C)
- 2810002D19Rik (RIKEN cDNA 2810002D19 gene)
- Gadd45gip1 (growth arrest and DNA-damage-inducible, gamma interacting protein 1)
- Txnl4a (thioredoxin-like 4A)
- H2az1 (H2A.Z variant histone 1)
- Hspb6 (heat shock protein family B (small) member 6)
- Dmwd (dystrophia myotonica-containing WD repeat motif)
- Trim34a (tripartite motif-containing 34A)
- Ccdc91 (coiled-coil domain containing 91)
- Ndel1 (nudE neurodevelopment protein 1 like 1)
- H2bc21 (H2B clustered histone 21)
- Tm9sf4 (transmembrane 9 superfamily member 4)
- Mrpl55 (mitochondrial ribosomal protein L55)
- Mrps12 (mitochondrial ribosomal protein S12)
- Diaph3 (diaphanous related formin 3)
- Lman2 (lectin, mannose-binding 2)
- Cisd3 (CDGSH iron sulfur domain 3)
- Eloa (elongin A)
- Mndal (myeloid nuclear differentiation antigen like)
- Lgr6 (leucine-rich repeat-containing G protein-coupled receptor 6)
- Prdx2 (peroxiredoxin 2)
- Chd6 (chromodomain helicase DNA binding protein 6)
- Parp3 (poly (ADP-ribose) polymerase family, member 3)
- Cpsf3 (cleavage and polyadenylation specificity factor 3)
- Uqcr10 (ubiquinol-cytochrome c reductase, complex III subunit X)
- Cryab (crystallin, alpha B)
- Nxpe4 (neurexophilin and PC-esterase domain family, member 4)
- Cnih4 (cornichon family AMPA receptor auxiliary protein 4)
- Manba (mannosidase, beta A, lysosomal)
- Vps52 (VPS52 GARP complex subunit)
- Cpox (coproporphyrinogen oxidase)
- Ccdc122 (coiled-coil domain containing 122)
- Slco3a1 (solute carrier organic anion transporter family, member 3a1)
- Iah1 (isoamyl acetate-hydrolyzing esterase 1 homolog)
- Mrpl10 (mitochondrial ribosomal protein L10)
- Pdk2 (pyruvate dehydrogenase kinase, isoenzyme 2)
- Mgst1 (microsomal glutathione S-transferase 1)
- Hopx (HOP homeobox)
- Rps4l (ribosomal protein S4-like)
- Tnni3k (TNNI3 interacting kinase)
- H2bc4 (H2B clustered histone 4)
- Mal (myelin and lymphocyte protein, T cell differentiation protein)
- Hfe (homeostatic iron regulator)
- Myot (myotilin)
- Pkd2l2 (polycystic kidney disease 2-like 2)
- Gpx1 (glutathione peroxidase 1)
- Zfp874a (zinc finger protein 874a)
- Rsad2 (radical S-adenosyl methionine domain containing 2)
- Rpl26 (ribosomal protein L26)
- Pdrg1 (p53 and DNA damage regulated 1)
- Grm1 (glutamate receptor, metabotropic 1)
- Rps14 (ribosomal protein S14)
- Hsd17b7 (hydroxysteroid (17-beta) dehydrogenase 7)
- Poln (DNA polymerase N)
- Lnx1 (ligand of numb-protein X 1)
- Pttg1 (pituitary tumor-transforming gene 1)
- Ctdsp1 (CTD small phosphatase 1)
- Ccnd2 (cyclin D2)
- Plbd1 (phospholipase B domain containing 1)
- Kif16b (kinesin family member 16B)
- Alpk3 (alpha-kinase 3)
- Pold2 (polymerase (DNA directed), delta 2, regulatory subunit)
- Spdyaos (speedy/RINGO cell cycle regulator family member A, opposite strand)
- Nrn1 (neuritin 1)
- Cyfip2 (cytoplasmic FMR1 interacting protein 2)
- Ampd3 (adenosine monophosphate deaminase 3)
- Il15 (interleukin 15)
- Dnajc10 (DnaJ heat shock protein family (Hsp40) member C10)
- Aqp1 (aquaporin 1)
- Fnip2 (folliculin interacting protein 2)
- Lpin1 (lipin 1)
- Rab6b (RAB6B, member RAS oncogene family)
- Sorcs2 (sortilin-related VPS10 domain containing receptor 2)
- Trabd2b (TraB domain containing 2B)
- Snapc1 (small nuclear RNA activating complex, polypeptide 1)
- Cd74 (CD74 antigen (invariant polypeptide of major histocompatibility complex, class II antigen-associated))
- Fgf2 (fibroblast growth factor 2)
- Ubc (ubiquitin C)
- Tmem100 (transmembrane protein 100)
- Bcat2 (branched chain aminotransferase 2, mitochondrial)
- Cp (ceruloplasmin)
- Mapkapk3 (mitogen-activated protein kinase-activated protein kinase 3)
- Ighg2c (immunoglobulin heavy constant gamma 2C)
- Fam220a (family with sequence similarity 220, member A)
- Dcaf12 (DDB1 and CUL4 associated factor 12)
- Cmtm8 (CKLF-like MARVEL transmembrane domain containing 8)
- H2-Eb1 (histocompatibility 2, class II antigen E beta)
- Colec11 (collectin sub-family member 11)
- Ly6a (lymphocyte antigen 6 family member A)
- Zfp943 (zinc finger prtoein 943)
- Ube2l6 (ubiquitin-conjugating enzyme E2L 6)
- Snap47 (synaptosomal-associated protein, 47)
- Rgs5 (regulator of G-protein signaling 5)
- Prepl (prolyl endopeptidase-like)
- Tob2 (transducer of ERBB2, 2)
- Lrrc27 (leucine rich repeat containing 27)
- Atp1a2 (ATPase, Na+/K+ transporting, alpha 2 polypeptide)
- 2610035D17Rik (RIKEN cDNA 2610035D17 gene)
- Antxr2 (anthrax toxin receptor 2)
- Clip4 (CAP-GLY domain containing linker protein family, member 4)
- Obscn (obscurin, cytoskeletal calmodulin and titin-interacting RhoGEF)
- Mettl23 (methyltransferase like 23)
- Vopp1 (vesicular, overexpressed in cancer, prosurvival protein 1)
- Spsb3 (splA/ryanodine receptor domain and SOCS box containing 3)
- Egln1 (egl-9 family hypoxia-inducible factor 1)
- Phb1 (prohibitin 1)
- Dgat2 (diacylglycerol O-acyltransferase 2)
- Pnpo (pyridoxine 5'-phosphate oxidase)
- Ndufa12 (NADH:ubiquinone oxidoreductase subunit A12)
- Chchd4 (coiled-coil-helix-coiled-coil-helix domain containing 4)
- Pde2a (phosphodiesterase 2A, cGMP-stimulated)
- C1qtnf12 (C1q and tumor necrosis factor related 12)
- Noct (nocturnin)
- Cd24a (CD24a antigen)
- Snca (synuclein, alpha)
- C920006O11Rik (RIKEN cDNA C920006O11 gene)
- Gm26782 (predicted gene, 26782)
- Tent5c (terminal nucleotidyltransferase 5C)
- Slc25a39 (solute carrier family 25, member 39)
- Snhg6 (small nucleolar RNA host gene 6)
- Mccc1 (methylcrotonoyl-Coenzyme A carboxylase 1 (alpha))
- Alas2 (aminolevulinic acid synthase 2, erythroid)
- Isg20 (interferon-stimulated protein)
- Nedd1 (neural precursor cell expressed, developmentally down-regulated gene 1)
- H2-Ab1 (histocompatibility 2, class II antigen A, beta 1)
- Ldaf1 (lipid droplet assembly factor 1)
- Tia1 (cytotoxic granule-associated RNA binding protein 1)
- Stk25 (serine/threonine kinase 25 (yeast))

Study: GSE10744
